Screen: Cell-essential genes in SJNB-5
Species: Homo sapiens
Database: BioGRID ORCS
Description: Genes with a Scaled Bayesian Factor (BF) greater than 0 were identified as fitness genes (hits) for this cell line in this CRISPR screen. The modified BAGEL analysis computed gene-level BFs by the sgRNAs by averaging them instead of summing them. A 5% FDR threshold was used.
Cells: SJNB-5 (Neuroblastoma Cell Line)
Setup: Timecourse, 14 Days
Phenotype: cell proliferation
Library: Human CRISPR Library v.1.1 (CRISPRn, knockout, Cas9)
Format: Pool, negative selection
Genes scored: 17995
Analysis: BAGEL
Hit criterion: Score.1 (Bayes Factor) > 0.0
Study: Behan FM (2019), PMID 30971826

Hits (1577):
TBC1D3F, TIMM9, TERF1, RPL38, RPSA, RBM25, ESPL1, MAK16, RSL24D1, RPS20, PMPCB, RPL24, POLR2C, EIF4A3, EIF2B4, TONSL, LSM7, RPL17, TRAPPC8, EIF5A, CTDP1, ANAPC1, PRMT1, RPS18, PSMB3,
UTP6, POLR2K, CSE1L, H2BC7, SMU1, SF3A3, POLA2, NSL1, CCNK, YARS1, SRSF2, SNRPG, SNRPE, PRELID3B, SF3B5, SARS1, RPS28, RPS27A, RPS15A, RPS14, RPL5, RPL37A, RPL34, RAN, POLR2A,
POLD1, HSPE1, FAM86B1, ERH, EIF1AX, DHDDS, CDK1, CDC7, CDC27, ALG1L1P, GINS4, WDR18, NAA50, EIF4E, HSPD1, RTF2, RPS19, GINS1, RPL7A, KIF23, PCNA, GPN1, GINS2, LCE1E, MCM2,
ISCU, RPS8, EIF3B, SNU13, TSR2, RPS4X, ACTR10, RPL12, RPL36, RPL11, POLD2, NSF, RPA3, PRPF38A, OGT, POLR3A, MYCN, RRS1, DBR1, NARS1, KIF11, VCP, SYMPK, PHB2, POLR2D,
SNRPA1, CHMP4B, ANAPC10, MED11, IMP3, SNRPD1, MDN1, POLR1F, SRSF1, COPS5, DDX47, RBMX, NOP56, SRP19, DDX56, RPLP1, RUVBL2, UBE2M, HSPA9, BIRC5, SART3, PSMC2, QARS1, MARS1, U2AF1,
CHMP2A, SNRPF, RPL36A, NIFK, RPL10A, NEDD8, RPL18A, MED6, EIF2B5, DDX54, SNRNP70, RBX1, POLR3B, PRELID1, SRSF3, NCBP2, ORC6, EXOSC4, IARS1, RPS11, RPL30, CIAO2B, HAUS4, UBA52, VPS28,
COPB2, UBE2I, WDHD1, ELAC2, COPB1, PPIL2, RPS3, ABCB7, EIF6, RPL15, CPSF3, POLR2F, CHEK1, RPS12, H2BC15, VARS1, PRIM1, DHX37, RPL3, GTF2E2, XRCC6, VRK1, POLR2B, CENPK, CCT3,
NUBP1, PSMA1, RPL8, INTS11, PSMG4, PSMA3, CPSF2, SF3B6, GPN2, PLK4, RPL18, HEATR1, PSMA5, TBCB, BUB3, PRPF19, LUC7L3, YBX1, SNRPD2, GGPS1, NUF2, POLR2L, EIF3I, PMF1, LSM2,
RINT1, TIMM10, MED27, PRKRA, RPS5, RPS15, TINF2, RPLP0, POP5, DTL, CENPM, USP39, PSMA7, SS18L2, DYNLRB1, SMC4, PDCD7, DNMT1, WDR1, WDR75, PKMYT1, ERCC3, EXOSC8, TRAPPC3, GTF2E1,
GRWD1, DDB1, RPP38, VCY, POLR2G, CSNK1A1, THOC2, PSMD2, ACTL6A, NPIPA5, RPL23, UBL5, NUTF2, CDC16, HNRNPL, AURKB, EIF3D, EXOSC3, RRM1, CENPA, TOP3A, AARS1, GOSR2, MCM6, EFTUD2,
MYBBP1A, RPS23, RPL26, NAPG, CCT8, HAUS1, RPA1, FAU, MED22, SFPQ, CKAP5, RPL13, KAT8, WEE1, TOP2A, MED20, CDC23, TOPBP1, DKC1, ABCE1, NCBP1, MED4, SNRPD3, RPF2, MED29,
CTCF, RBBP4, PSMC1, LAS1L, NOP58, ALG14, SOD2, MFN2, RPS7, RPS21, TRNT1, SNW1, SF3B3, WDR33, RFC5, COPA, ANKLE2, TRMT112, MTREX, NOB1, PRPF38B, SF1, NKAP, HAUS5, BRF2,
MCM5, POLR2I, EPRS1, PSMB5, RPL27A, CLP1, PRPF8, DDX21, EIF2B2, PPAN, SMNDC1, RPL22, ARIH1, AFG3L2, UTP4, RPL7L1, DHX15, EEF2, HCFC1, GTF2A2, NAA15, KRR1, COPS6, LTO1, RBBP8,
CDC45, CDC37, BRF1, SACM1L, PSMC6, NIP7, SRSF7, CDT1, NOP16, TFIP11, INTS2, CENPC, RPL31, ZNHIT2, MAD2L1, RANGAP1, EIF5, PAK1IP1, TUBGCP4, ELOB, NEDD1, PABPC1, SMC3, KIN, WDR70,
RNPC3, ECD, LSM5, POLR2H, BCLAF1, INTS3, PDRG1, IGBP1, EXOSC2, PSMB2, NAPA, PPWD1, GNB1L, UFD1, SNUPN, LSM4, CRNKL1, WDR25, TSLIG1, ELP4, CENPW, PPP1R12A, RCL1, NRDE2, ALG11,
TTC1, PRC1, SF3B2, GARS1, CHCHD4, DDOST, NUP155, U2AF2, PMF1-BGLAP, RNF113A, DDX1, ERVW-1, WDR43, GTF2H2C, PTBP1, SRBD1, DHX9, AAMP, GNL3, PSMA4, PUF60, EIF3A, EIF3F, GTF3C1, TOP1,
SEM1, RSL1D1, PSMA2, RBM14, MZT1, TIMM22, PRAMEF6, UBTF, EIF2S3, PSMD11, LYRM4, GPX4, ARL2, HNRNPK, TUBG1, MIS12, CARS1, TICRR, NMD3, TRAPPC1, CDC20, ZBTB35, NSA2, RRN3, DDX18,
PDCD11, TAF6, PRMT5, AFG2A, POLR1B, RPP30, PHB1, GTPBP4, XRCC5, RNGTT, POLR3F, PTPN11, TAF1, RPL21, MED21, LETM1, RPL32, TTC27, FDX2, TANGO6, NUP85, DDX49, SPDL1, COPE, ATP5F1A,
KIF20A, UXT, ATXN10, NUCLEOLIN, PSMB6, LSM3, BMS1, SIN3A, MCM7, TUBA1B, MED31, SEC13, RFC2, ATP6V0C, EXOC3, PES1, WDR77, DUT, H2BC3, ARCN1, H3C13, TNPO3, COPS8, TPX2, RCC1,
SPRTN, SRSF11, AFG2B, UTP15, XAB2, INTS9, SYF2, DONSON, TARS1, SAP30BP, SNAPC1, CTR9, MFAP1, RNF20, SF3B4, NOL6, NUP88, GTF2B, SUPT6H, ZNF705D, SPC25, DDX20, CINP, SAE1, PWP2,
RPL23A, RFC3, PLRG1, PSMD4, IPO11, URI1, ZC3H13, TSR1, RABGGTB, ELL, SNRNP25, EXOSC9, RPP14, OSGEP, NAA30, NPLOC4, SGO1, RRP1, PCID2, MMS19, INCENP, DYNC1I2, EIF2B3, DEFB4A, BUD23,
PAFAH1B1, HAUS3, PRPF4, CHAF1B, TUT1, XAGE3, ATP6V1A, MTBP, H3C14, UBA2, H2AC14, TBL3, ALDOA, AQR, NOL9, TUBGCP2, CDK7, SDAD1, GEMIN5, TOMM22, SPOUT1, USP5, DHX8, PSMD6, RPL19,
CCND1, ANAPC5, CCNA2, CDK11A, RPL27, AATF, HAUS7, NUDC, NLE1, CCT2, SSU72, COPS2, VPS16, POLR2E, CIAO3, THG1L, PCBP2, RACK1, NCAPG, TXNL4A, TCP1, PPP1CB, NAT10, YJU2, SF3B1,
POLR3E, WARS1, DYNC1H1, DDX10, UBE2L3, TOMM40, PHAX, EIF2S1, WDR82, RRP9, PSMB7, TIMELESS, ETF1, TRA2B, NUDT21, RPS9, SF3A2, SNRPB, SSRP1, SDE2, VPS25, SLC35B1, MEPCE, PNN, PREB,
RBSN, RGPD6, EIF1, SLU7, EWSR1, CLSPN, LARS1, POLR1C, RAE1, WTAP, THAP1, GEMIN4, MPHOSPH10, FARSB, RHOQ, PSMD12, CFAP298, POLR2M, NUP133, PCBP1, KARS1, RPAP1, EIF4A1, USPL1, DPH3,
ABT1, CDC123, SMG5, CDK9, ZBTB17, LIN52, DHX36, THOC1, DCTN6, ERCC6L, SNF8, ANAPC2, UBE2D3, RPS13, NOC2L, NAA20, BRIX1, EXOC5, MED9, EXOSC7, ZC3H8, FARSA, CCT6A, PFDN2, ALG2,
RNMT, RRP12, THOC5, PPIL4, VPS18, WDR36, TRAPPC2, RRP15, U2SURP, ANAPC4, ALYREF, PDPK1, GEMIN6, SNAPC3, CDC73, PSMA6, ELP3, ORC1, HNRNPH1, HAUS6, CENPN, H2BC4, HJURP, EIF3G, UTP25,
SMC1A, ZNHIT6, INTS4, ZMAT2, CRCP, PELP1, SRPRA, EDF1, CHMP7, SKA1, NUBP2, H2BC9, RPL13A, XRN2, CHMP3, TMA7, RPL4, RPS6, RBM17, ZBTB11, BCAS2, LTV1, TGFBRAP1, CDS2, PSMD3,
POP7, COPZ1, SMC2, SPCS3, ATRIP, CACTIN, UTP20, NOPCHAP1, SRPRB, DMAP1, GNL3L, ACTR2, RPS19BP1, CHAF1A, POP4, CLNS1A, SYS1, DHX16, PRPF18, TSG101, CSTF3, NUP214, PDS5A, YY1, NOL10,
NRF1, DARS1, DAD1, RPP25L, HARS1, BTAF1, RRP7A, DNTTIP2, TTK, POLE2, VPS45, MCM4, RPLP2, CENPE, WDR3, FBXO5, EEF1B2, SEC61G, PRAMEF5, STX18, RAD1, UTP11, THOC7, RPA2, PSMG3,
SNAPC2, GRB2, MCRS1, ZWINT, EIF3C, POP1, HAUS2, RBM19, POLE, RPL35, PSMD1, TP53RK, CDC6, PSMC3, BYSL, SRCAP, RPL14, RAD51, VPS54, SF3A1, GRPEL1, TUBGCP5, SKP2, CCNH, PPP2R1A,
NDUFB3, DOHH, EIF2S2, TUBGCP3, NUS1, BCL2L2-PABPN1, TAF2, CHMP6, WDR12, CDC42, IFITM3, CEBPZ, CEP192, EXOC2, ZPR1, MTOR, THOC3, DDX27, NOL11, INO80, RAC1, SRSF6, RPF1, PAF1, RMP64,
DDX41, 729574, ATP6V0D1, SENP6, AKIRIN2, BRD4, METTL17, PPA1, TBCD, FCF1, PSMB4, GEMIN7, RAMAC, ARMC7, AHCTF1, TRAPPC11, CDC5L, SUZ12, POLR1A, RBMXL1, SAP18, LSG1, CDK2, TXN, NVL,
ECT2, TRIM48, NOP53, URB1, EXOSC5, NDC80, RFC4, VCX2, SSX4, NPAT, GINS3, RPL37, UBAP1, TUBA1C, MRPL34, SOD1, EEF1G, DSN1, NPM1, USP37, RPL7, H2BC13, PRPF6, EXOSC6, PGAM4,
FIP1L1, CUL3, RRM2, PSMD13, DHFR2, GPS1, SRRM1, NHP2, RPTOR, ATP6V1B2, POMP, ZNG1A, TAF1B, HTATSF1, HAUS8, GABPA, MOB4, UBA1, ZNHIT3, RARS1, NDUFB9, IMP4, ELOC, HEATR3, PRPF40A,
MASTL, RBM42, DDX24, KANSL2, H2AC16, KTI12, TAF7, RBBP6, NFYB, COPS4, POLR1H, RNF103-CHMP3, NUP93, CAPZB, GTF2H1, RACGAP1, NUDCD3, KRTAP5-6, BOP1, SLC7A6OS, UPF2, GTF2A1, GTF2F1, PSMD14, ZNHIT1,
TMA16, GPKOW, RABGGTA, DIMT1, HYPK, RPL6, CTAGE9, UPF1, MT1E, EEF1A1, GOLGA6A, MCM10, SRP54, SLC25A38, GNL2, GAK, SNRNP27, NOM1, CIAPIN1, TRAPPC5, DCTN3, URB2, CRCT1, SHQ1, RPAP3,
CCT7, NAA25, DDX51, GBF1, ATP5MG, NUFIP1, FSAF1, TRRAP, TRIM49D1, SRFBP1, PRB1, PIP5K1A, TAF1C, NUP50, LCE1F, LGALS9C, PISD, EIF3J, ZNF335, DTYMK, MAX, KRTAP5-10, ATP6V1C1, CPSF1, ACTR6,
DNAJC17, ISG20L2, PFDN6, RPAP2, GFER, KPNB1, H2AC15, SPC24, GTF2F2, ABCF1, MED28, USP18, RTF1, PSMD8, NAA38, COX17, NOP14, SCFD1, TXNL4B, TEX10, EXOC8, CDC26, AK6, EIF3CL, RBMX2,
DICER1, SLC9B1, NOC4L, EIF3E, MRPS22, TUBGCP6, EIF4B, RBBP5, OIP5, DCTN2, MCM3, KRTAP21-1, MATR3, PDCD6IP, PNISR, INTS7, LENG8, DDX55, CWC25, EIF4G1, USP8, GEMIN8, ZCCHC9, KRTAP4-11, GOLT1B,
ENY2, TUBB, RIOK2, YKT6, SMG6, ATP6AP2, DGCR8, PDE6H, NFYC, NAA10, SUPT16H, DNAJA3, MED17, SLBP, WDR5, NOP10, PAM16, ATP5PO, GSPT1, SAMM50, CENPL, ACTG1, ORC5, ELP5, CHERP,
DDX46, POLA1, ANLN, KRTAP9-4, BTF3, SNAPC5, CCT5, NDE1, UBA3, YAE1, NOL12, TTI1, ARID2, TAF10, POLR3C, CEPT1, EBNA1BP2, DIS3, RAD51C, E4F1, ICE1, ELP2, CPSF6, ERCC2, MCM3AP,
AIRIM, SRRT, ELP1, NBAS, SMARCE1, RRP36, MED30, NONO, SRP68, MAD2L2, DSCR4, ZNF830, ILF2, PNKP, MED18, TAF1A, POLD3, NELFA, MARS2, DROSHA, VPS13D, NRBP1, CDK12, ASCC3, UBB,
HMGA1, TARDBP, USP36, ELK1, RTTN, HINFP, RPS24, BUD13, NIPBL, POLR1E, TBCC, YEATS4, ZNF407, INTS5, KRTAP4-4, PPP1R2, RAD17, KIF18A, RPN2, BIRC2, NGDN, TIPIN, GPATCH1, CWC22, CLASRP,
RNF168, BUB1B, ADAR, PRP4K, DCP2, SKIC8, LDHA, SLC25A5, BNIP1, FCGR1BP, DDX23, ATP6V1F, SASS6, KRTAP5-11, FNTA, NAE1, GTF2H2, ALG1, NUP205, KIF4A, DHX38, INTS1, MDM2, PPIAL4G, ATP6V1D,
RABL2A, ZNG1C, ATP5F1B, DBF4, MED26, NOTCH2NLA, SKA3, PPP2R3C, HDAC3, PGAM1, TUBE1, ESS2, HSCB, ZNF492, MMS22L, STIL, BACC1, VPS8, AP2S1, NDOR1, PRR13, HUWE1, ILF3, FAM32A, ORC4,
ACTB, ATP5F1C, VCX, TCOF1, LSM6, LCE1A, ATL2, UTP18, NDUFB7, THAP5, NDUFB4, TAF8, RTEL1, UBE2NL, SUDS3, TRMT5, PSTK, GGTLC1, PTMS, NUP160, SETD1A, GTF3C3, CYCS, USP10, PGGT1B,
ATP6V1G1, PPP1R10, GOLGA8M, BET1, TRAPPC13, CCDC86, FUBP1, HSPA8, NDUFB6, SRP72, OSTC, FKBP1A, SERBP1, OSBP, ARFRP1, DDX11, ATP5MC2, ASH2L, ZNF705G, SNRNP40, TELO2, CSNK2B, RMP24, MRPS10, PWP1,
NACA, MRPL10, SDHC, MRTO4, PDSS1, CSTF1, ACADSB, EHMT2, PIK3CA, SPANXD, RPL10, HGS, RRAGA, GTF3C5, MDM4, DDX5, BDP1, ING3, KANSL1, GOT2, PTTG2, HDAC2, ARL14EP, MRPS5, CDC40,
SNRNP35, ARPP19, RPS10, CENPI, RTCB, SPRR2G, SNRPA, SRP9, MED7, HMGB3, SVBP, NCAPH2, DNAJC8, FAM86C1P, IPO7, KRTAP4-2, RPL35A, RPP40, TDP2, CCAR1, RIOK1, PTMA, NUP35, NOL7, UFC1,
TSEN2, HIGD2A, GTF3C2, LONP1, TGS1, VPS53, SMC6, PRDX3, BANF1, ZNF207, CIT, UTP14A, LSM11, RFC1, SUGP1, NRBF2, ELF2, DAP3, XPO1, SRSF10, UBA6, CDCA5, PPP1R8, CTU2, NUP153,
RPS2, NUP62, KXD1, ACTR8, EED, UBE2V1, ESF1, MIS18BP1, EIF3M, ZZZ3, AP1S2, ATP5F1D, TRIB2, TBC1D31, POLR3K, VPS33A, HNRNPC, PRAC1, TUBB8, NUMA1, CTAG1B, PAXBP1, RBM39, ATP5PD, SCYL1,
SPCS2, H2AJ, FERMT2, ISCA2, RBM48, DDX52, AKR1B15, POTEJ, GGTLC2, LCMT1, AURKA, MYL12A, F8A3, POLR1D, BMPR1A, YIPF5, CDCA8, PRPF39, ANKRD52, KRTAP5-8, METTL14, ORC3, VPS37A, IFNL2, PTTG1,
SSX3, TFB2M, ZNF85, TIMM44, GTF2H4, SEH1L, MT1H, PLEKHM1, MIX23, MRPS18C, SUPT4H1, EAPP, GTF3A, EPPIN-WFDC6, EGR2, CXXC1, DNM2, CCDC174, MED10, AK2, SFSWAP, CHMP5, MRPL11, SPRR1B, PSMC4,
SNRPC, DR1, PDCD5, NDUFC2, TEKT4, TBCA, NDUFA13, DENR, MRPS26, PSMD7, METAP1, VCF2, SNRNP200, SKA2, KAT5, ATP6AP1, SON, CRIPTO, RNF40, RANBP2, PCNT, AP3S1, RPP21, ALG13, ANAPC11,
WDR74, NDUFB10, CTDNEP1, SMC5, PIGY, SMG7, BNIP3, MRPL3, ACTR3C, STRADB, ARHGAP11A, GLRX3, ZNF236, MRGBP, CEP57L1, EXOSC10, ANKRD65, ASAH1, PPP4C, MCTS1, FNTB, SSB, DCLRE1B, MT1M, HIRA,
PPP1R7, VTI1B, TAF5, INTS8, AKR1D1, WBP11, KRTAP5-1, SCARF1, RBM8A, RTRAF, CEP350, PSMB1, SCGB1C1, SMARCB1, RHEB, FXN, MED19, FBL, PI4KA, KRTAP21-2, BANP, NT5DC1, MYG1, NSUN4, NCAPG2,
TLK2, NUP107, TRAIP, TMEM242, EXOC4, FTSJ3, NDUFA11, DUXA, LIMS4, BCCIP, SOFU1, CEP55, NUP58, COX6B1, PMPCA, EXOC1, COQ4, ADAT3, PPP1R35, PRRC2A, SLC39A10, ATP6V1E1, MOCS3, BRCA2, CENPH,
MRPL58, LIN9, HSPA5, VIRMA, MED12, H2BC8, FCGR1A, ZC3H4, MRPL37, SNAPIN, DHX33, KEAP1, PERP, YTHDC1, NKAPD1, MRPL43, NDUFAF4, PPP2R5E, VPS72, NDUFB5, MRPS35, ARGLU1, ODF1, HUS1, SARS2,
NCAPD2, CENPF, ZNF574, TCERG1, PRB4, AARS2, MRPL27, TUBG2, SLX9, TPRKB, POU5F1, CCDC107, AK3, CCNL1, TTI2, CPSF4, MLST8, RAB1A, ATP5MGL, COPS3, NDUFS1, ATG9A, KNL1, TMEM183A, CD3D,
H2AZ1, BTBD7, DDX6, ARID4B, AVPR1A, CEP57, MCMBP, SKP1, RNPS1, PLGLB2, COXFA4, RPE, INTS6, COA5, KRTAP12-4, TTF1, ANKRD11, ISCA1, CEND1, MAU2, PRCC, YARS2, AP2M1, NEK8, APOOL,
RFT1, PIK3C3, NDUFAF6, WDR48, BAK1, MED14, HSF2BP, CXCL2, DEFB103B, PPP1R15B, CENPT, COX11, VPS36, COMMD6, EIF3K, H2AC17, PTPN23, KHSRP, GEMIN2, H3-4, NCAPD3, COPG1, GON4L, RBM7, MRPL13,
C4orf46, TBCE, EXTL3, SLIRP, MED8, IGLL1, BUD31, SNIP1, TEFM, CDCA2, DDA1, CITED4, EXOG, SMG1, TTC4, NDUFC2-KCTD14, IDI1, EZH2, LGALS9, ZMAT5, TOMM70, NDUFA9, CCDC12, TIMM13, FRG1,
GAR1, PPP1CA
